DPY19L1
Homo sapiens, Harmonizome dataset CM4AI KOLF21J CRISPRi Gene Perturbation Atlas

dpy-19-like 1 (C. elegans).  (NCBI Entrez Gene Database, 23333)

Set type: gene perturbation
Association: gene-gene perturbation associations by differential expression of gene A following perturbation of gene B
Measurement: gene expression by RNA-seq

Increased expression (246):
SBK3, WNT3A, CYB561D1, SLC25A41, PAX7, C6orf58, XCL1, SCNN1G, GPR20, ADAD2, MYCT1, GLUD2, NANOS2, SLC6A19, CARD18, CHRND, GIP, ROBO4, SCN2B, GNLY, BSND, ANKRD22, PLIN1, TAL2, C19orf38,
MAS1, TNFSF9, ITIH2, SGCG, SMCO2, HIGD1C, MEIG1, RHOJ, CD3E, DCST1, B3GNT6, NCCRP1, LYNX1, TRIM73, PTGFR, THRSP, CXCL1, MYH3, PTGER1, C1orf146, RGPD3, KCNE1, IRX5, LOC124905976, TAFA3,
ANKRD40CL, LOC112694756, GGTA1, DDC, C2orf72, AANAT, PNLIPRP2, ADGRG7, RSPH4A, SLC49A3, CATSPERZ, OR56B2, CIMAP1B, LOC122526780, ACP7, H3C3, IHO1, GARIN6, FNDC11, ODAPH, CFAP206, LMNTD1, TMPRSS7, ACP5, FAM178B,
CD79A, OLAH, ZSWIM2, OR7C1, ERVFRD-1, TEX101, PTPRH, COX7A1, SCRT2, TBX3, SAG, SRPK3, VSIG1, ARL14EPL, ABCB11, GDF9, PLEK2, FAM186A, C1QTNF7, C1QL2, WEE2, FAM209B, RNF112, PRTN3, MR1,
ZCCHC12, FAIM2, TMEM132E, ABLIM3, ITGA11, PCDHGB4, APOB, CFAP61, ALAS2, CNTF, STAB2, PLA2G4B, CNBD1, GPR150, TSPAN19, ZNF541, SHISA8, APOC4, KLF5, KLF4, C2orf66, CD27, HSD11B1, CDHR5, ATP10B,
P2RX3, EGR2, ANKRD63, CHIT1, CXCR4, PRSS1, CRHR1, ORM2, HSPB9, TBC1D28, ABCA13, OR56B1, PDCD1LG2, B4GALNT2, ASAH2, KCNK16, CD8B, TRAF3IP3, GALNT9, MFNG, CLCNKB, ITGBL1, IFNE, TEX36, CDH17,
ZNF831, GOLGA8H, ACSBG2, MORN5, PLGLB2, AQP1, NAT2, SP100, DDX4, NPY2R, TEX29, LRRC3, MMP3, FGF10, GDPD3, LDHAL6A, PHETA1, IGSF22, ZBBX, PFKFB2, PLEKHA2, STX1A, HTR2B, TRIM16, MTERF1,
KIRREL1, SOX10, ATP6V1A, PCLO, METTL14, MAK16, CPXM1, SLC12A1, SCART1, HCN2, TNS1-AS1, CDC42EP1, TMEM278, VSTM2B, ITGB4, AKAP5, SLC16A7, NHLH2, ZC3HAV1L, FNBP1, H3C1, SNRPD3, ZFHX4, MCUR1, ARSI,
MSANTD7, IGFBP6, GREB1, SENP8, ZNF613, TMEM63B, PXDN, OSTC, ZNF419, RASIP1, TMEM109, ZFPM1, MYOF, EMP2, NUCLEOLIN, SNX14, TENM4, USP53, PANX2, TMEM35A, RHOF, NIPSNAP1, RXYLT1, CERS2, RNF152,
GCFC2, SLTM, ZNF133, PPIP5K2, SCN5A, MRPS12, ACAD11, DDX39A, ZNF417, GALNT8, CPEB3, KIAA1549L, RNF217, GGA3, TRMT10B, ZMYM3, ZNF773, EIF2AK1, NCDN, PAGR1, GRK4

Decreased expression (117):
- LGALS1 (galectin 1)
- CFAP57 (cilia and flagella associated protein 57)
- PLPPR4 (phospholipid phosphatase related 4)
- ARL9 (ARF like GTPase 9)
- DCLRE1A (DNA cross-link repair 1A)
- DTNB (dystrobrevin beta)
- CC2D2B (coiled-coil and C2 domain containing 2B)
- GFRA3 (GDNF family receptor alpha 3)
- TGFB3 (transforming growth factor beta 3)
- RTP1 (receptor transporter protein 1)
- CYP2A13 (cytochrome P450 family 2 subfamily A member 13)
- KCNK9 (potassium two pore domain channel subfamily K member 9)
- ABCG8 (ATP binding cassette subfamily G member 8)
- FAM153A (family with sequence similarity 153 member A)
- CPZ (carboxypeptidase Z)
- TMEM86B (transmembrane protein 86B)
- DISP2 (dispatched RND transporter family member 2)
- PRSS27 (serine protease 27)
- C2orf78 (chromosome 2 open reading frame 78)
- NUDT18 (nudix hydrolase 18)
- ANGPTL3 (angiopoietin like 3)
- BRICD5 (BRICHOS domain containing 5)
- ANXA9 (annexin A9)
- TGM1 (transglutaminase 1)
- C16orf86 (chromosome 16 open reading frame 86)
- HOGA1 (4-hydroxy-2-oxoglutarate aldolase 1)
- CRLF2 (cytokine receptor like factor 2)
- LRRK2 (leucine rich repeat kinase 2)
- CNTD1 (cyclin N-terminal domain containing 1)
- NBPF14 (NBPF member 14)
- SCNN1D (sodium channel epithelial 1 subunit delta)
- C1orf74 (chromosome 1 open reading frame 74)
- KCTD19 (potassium channel tetramerization domain containing 19)
- ERVV-2 (endogenous retrovirus group V member 2, envelope)
- LIF (LIF interleukin 6 family cytokine)
- NLRC3 (NLR family CARD domain containing 3)
- MLANA (melan-A)
- SLC45A1 (solute carrier family 45 member 1)
- CD248 (CD248 molecule)
- ARMC12 (armadillo repeat containing 12)
- CCDC92 (coiled-coil domain containing 92)
- RRH (retinal pigment epithelium-derived rhodopsin homolog)
- GPR135 (G protein-coupled receptor 135)
- FAM234A (family with sequence similarity 234 member A)
- CARMIL2 (capping protein regulator and myosin 1 linker 2)
- STMN1 (stathmin 1)
- REXO5 (RNA exonuclease 5)
- EDA (ectodysplasin A)
- POLR3GL (RNA polymerase III subunit GL)
- MOCOS (molybdenum cofactor sulfurase)
- HAAO (3-hydroxyanthranilate 3,4-dioxygenase)
- DDIT4 (DNA damage inducible transcript 4)
- PLEKHO1 (pleckstrin homology domain containing O1)
- PPP4C (protein phosphatase 4 catalytic subunit)
- ARMC5 (armadillo repeat containing 5)
- PRCD (photoreceptor disc component)
- CAVIN1 (caveolae associated protein 1)
- SPART (spartin)
- COX6B1 (cytochrome c oxidase subunit 6B1)
- RORA (RAR related orphan receptor A)
- BRME1 (break repair meiotic recombinase recruitment factor 1)
- CREB5 (cAMP responsive element binding protein 5)
- PPARD (peroxisome proliferator activated receptor delta)
- CLSPN (claspin)
- MRPS27 (mitochondrial ribosomal protein S27)
- DISC1 (DISC1 scaffold protein)
- TRPV4 (transient receptor potential cation channel subfamily V member 4)
- IFFO1 (intermediate filament family orphan 1)
- ZFYVE16 (zinc finger FYVE-type containing 16)
- IMMP2L (inner mitochondrial membrane peptidase subunit 2)
- PHOSPHO2 (phosphatase, orphan 2)
- FUCA1 (alpha-L-fucosidase 1)
- MOK (MOK protein kinase)
- LRRC28 (leucine rich repeat containing 28)
- TMEM163 (transmembrane protein 163)
- GPHRB (golgi pH regulator B)
- CNN1 (calponin 1)
- SLC4A3 (solute carrier family 4 member 3)
- ZNF689 (zinc finger protein 689)
- DPY19L2 (dpy-19 like 2)
- HAS2 (hyaluronan synthase 2)
- RYR1 (ryanodine receptor 1)
- PTPRG (protein tyrosine phosphatase receptor type G)
- MAP3K15 (mitogen-activated protein kinase kinase kinase 15)
- SEMA6C (semaphorin 6C)
- OPN1SW (opsin 1, short wave sensitive)
- SMURF2 (SMAD specific E3 ubiquitin protein ligase 2)
- DUSP18 (dual specificity phosphatase 18)
- SEPTIN2 (septin 2)
- PELI1 (pellino E3 ubiquitin protein ligase 1)
- ZNF322 (zinc finger protein 322)
- HMCES (5-hydroxymethylcytosine binding, ES cell specific)
- DPM3 (dolichyl-phosphate mannosyltransferase subunit 3, regulatory)
- TRIM3 (tripartite motif containing 3)
- RAB26 (RAB26, member RAS oncogene family)
- GPR108 (G protein-coupled receptor 108)
- TOMM5 (translocase of outer mitochondrial membrane 5)
- RAB10 (RAB10, member RAS oncogene family)
- DEPDC1 (DEP domain containing 1)
- KTI12 (KTI12 chromatin associated homolog)
- GALR1 (galanin receptor 1)
- SLIRP (SRA stem-loop interacting RNA binding protein)
- CPT1B (carnitine palmitoyltransferase 1B)
- KCTD11 (potassium channel tetramerization domain containing 11)
- TRAPPC8 (trafficking protein particle complex subunit 8)
- HSD17B3 (hydroxysteroid 17-beta dehydrogenase 3)
- CGREF1 (cell growth regulator with EF-hand domain 1)
- CNBD2 (cyclic nucleotide binding domain containing 2)
- MEGF10 (multiple EGF like domains 10)
- RHOV (ras homolog family member V)
- NEK10 (NIMA related kinase 10)
- DENND1B (DENN domain containing 1B)
- BBC3 (BCL2 binding component 3)
- FOXJ2 (forkhead box J2)
- RPS27A (ribosomal protein S27a)
- PCMTD2 (protein-L-isoaspartate (D-aspartate) O-methyltransferase domain containing 2)
- PICK1 (protein interacting with PRKCA 1)
